Organism: Homo sapiens
Source: Harmonizome dataset LINCS L1000 CMAP Signatures of Differentially Expressed Genes for Small Molecules
Set type: small molecule perturbation
Association: gene-small molecule associations by differential expression of gene following small molecule perturbation
Measurement: gene expression by L1000 assay

Increased expression (61):
GALNT10, CXCL12, KCNJ16, OLFML3, PDLIM4, NET1, CEMIP2, TFF3, POSTN, MAOA, GUSB, ID1, STC2, CTNND1, IGFBP4, CCL2, GATA3, DKK1, TM4SF4, PROM1, HLA-DMB, HOMER3, BSCL2, CHST2, PRAME,
TCN1, FBP1, FXYD3, SRSF5, ALG8, PAX8, SLC20A1, BEX1, TXNIP, HOMER2, DCTD, VIM, ITPR3, HLA-DMA, RALB, RRBP1, LTBP3, TIMM22, HLA-DQB1, IMPA2, GALC, SRGN, SFRP1, NPC2, GLDC,
ADD3, NAXD, EFHD1, TFF1, RGS4, DLC1, 1060P11.3, SRPX, GNA11, TRAPPC6A, CYP1B1

Decreased expression (75):
A2M, ABCC4, ACAT2, ACP3, AKR1C1, AKR1C2, AQP3, ARL4C, ATP6V0E1, BTG3, CALD1, CD9, CKB, COCH, CRK, CSK, CSTA, CTSK, CX3CR1, CXCL10, CXCL13, DFFA, DKK3, DPYSL3, EIF1AX,
EPB41L2, FN1, FOXF2, GGH, GSN, GUSBP3, HIGD1A, HOPX, HOXD1, HSPA1A, IFI16, IL18, KHDRBS3, KRT15, KYNU, LAMP3, MAFF, MAP1B, MBP, MXRA7, NIBAN1, NR4A2, OLFM1, PCMT1, PDE4B,
PEG10, PIK3R1, PKIG, PLEK, PRNP, RARRES2, RCAN2, ROBO1, RPL37A, S100A9, SELENOP, SERINC3, SERPINF1, SGCE, SH3BGRL, SKP1, SLC38A1, SNX7, TATDN2, TCFL5, TMEM45A, TPR, TSPAN12, XIST, ZFP36L2

Set: BRD-K05510762_Granisetron_MCF7_6.0_h_10.0_um
